Gene list: GSE134870 Ctrl-vs-siRND3-Kckdn Hs Adipose
Species: Homo sapiens
Database: Enrichr library Diabetes Perturbations GEO 2022
Study: GSE134870
Set type: genes differentially expressed in disease samples or models against controls
Resource: https://appyters.maayanlab.cloud/#/Gene_Expression_T2D_Signatures

Down-regulated or lower (142):
- AADACL3 (arylacetamide deacetylase like 3)
- ABCB5 (ATP binding cassette subfamily B member 5)
- ABHD14A-ACY1 (ABHD14A-ACY1 readthrough)
- ACOXL (acyl-CoA oxidase like)
- AIF1 (allograft inflammatory factor 1)
- AIRE (autoimmune regulator)
- APOBR (apolipoprotein B receptor)
- AQP12B (aquaporin 12B)
- ARMS2 (age-related maculopathy susceptibility 2)
- ASZ1 (ankyrin repeat, SAM and basic leucine zipper domain containing 1)
- BRSK2 (BR serine/threonine kinase 2)
- CASKIN1 (CASK interacting protein 1)
- CCDC169-SOHLH2 (CCDC169-SOHLH2 readthrough)
- CCDC73 (coiled-coil domain containing 73)
- CCR5 (C-C motif chemokine receptor 5)
- CD244 (CD244 molecule)
- CD80 (CD80 molecule)
- CDH12 (cadherin 12)
- CDH18 (cadherin 18)
- CELF4 (CUGBP Elav-like family member 4)
- CELF6 (CUGBP Elav-like family member 6)
- CFAP61 (cilia and flagella associated protein 61)
- CFHR1 (complement factor H related 1)
- CHRM4 (cholinergic receptor muscarinic 4)
- CNTNAP2 (contactin associated protein 2)
- CNTNAP4 (contactin associated protein family member 4)
- CTAGE15 (CTAGE family member 15)
- CXXC4 (CXXC finger protein 4)
- CYP2W1 (cytochrome P450 family 2 subfamily W member 1)
- CYSLTR2 (cysteinyl leukotriene receptor 2)
- DDI2 (DDI proteasomal shuttling factor 2)
- DLEC1 (DLEC1 cilia and flagella associated protein)
- ECT2L (epithelial cell transforming 2 like)
- EGR4 (early growth response 4)
- ELFN2 (extracellular leucine rich repeat and fibronectin type III domain containing 2)
- ENHO (energy homeostasis associated)
- EPHX3 (epoxide hydrolase 3)
- EVPL (envoplakin)
- FAM184B (family with sequence similarity 184 member B)
- FAM186B (family with sequence similarity 186 member B)
- FAM9A (family with sequence similarity 9 member A)
- FER1L6 (fer-1 like family member 6)
- GAS2 (growth arrest specific 2)
- GDF9 (growth differentiation factor 9)
- GJA9 (gap junction protein alpha 9)
- GLIPR1L2 (GLIPR1 like 2)
- GLS2 (glutaminase 2)
- GOLGA8S (golgin A8 family member S)
- GP1BB (glycoprotein Ib platelet subunit beta)
- GPR84 (G protein-coupled receptor 84)
- GSG1L (GSG1 like)
- HAND1 (heart and neural crest derivatives expressed 1)
- HEPHL1 (hephaestin like 1)
- HLA-DRB3 (major histocompatibility complex, class II, DR beta 3)
- HORMAD2 (HORMA domain containing 2)
- HPGDS (hematopoietic prostaglandin D synthase)
- IKZF1 (IKAROS family zinc finger 1)
- IPCEF1 (interaction protein for cytohesin exchange factors 1)
- KCNH8 (potassium voltage-gated channel subfamily H member 8)
- KLK4 (kallikrein related peptidase 4)
- KLRF1 (killer cell lectin like receptor F1)
- KRTAP5-9 (keratin associated protein 5-9)
- KSR2 (kinase suppressor of ras 2)
- LDLRAD1 (low density lipoprotein receptor class A domain containing 1)
- LHFPL4 (LHFPL tetraspan subfamily member 4)
- LILRA1 (leukocyte immunoglobulin like receptor A1)
- LYPD1 (LY6/PLAUR domain containing 1)
- MATN4 (matrilin 4)
- MC5R (melanocortin 5 receptor)
- MNDA (myeloid cell nuclear differentiation antigen)
- MTTP (microsomal triglyceride transfer protein)
- MUC16 (mucin 16, cell surface associated)
- MUC21 (mucin 21, cell surface associated)
- NANOG (Nanog homeobox)
- NDUFC2-KCTD14 (NDUFC2-KCTD14 readthrough)
- NPPC (natriuretic peptide C)
- NRTN (neurturin)
- OMD (osteomodulin)
- OR3A1 (olfactory receptor family 3 subfamily A member 1)
- OTOS (otospiralin)
- PABPC3 (poly(A) binding protein cytoplasmic 3)
- PARD6A (par-6 family cell polarity regulator alpha)
- PCDHA5 (protocadherin alpha 5)
- PDE6C (phosphodiesterase 6C)
- PGBD3 (piggyBac transposable element derived 3)
- PLA2G3 (phospholipase A2 group III)
- PLA2G4B (phospholipase A2 group IVB)
- PNLDC1 (PARN like ribonuclease domain containing exonuclease 1)
- PNPLA5 (patatin like domain 5, triacylglycerol lipase)
- PRR27 (proline rich 27)
- PRTN3 (proteinase 3)
- PSG1 (pregnancy specific beta-1-glycoprotein 1)
- PTN (pleiotrophin)
- PTPRO (protein tyrosine phosphatase receptor type O)
- PTPRZ1 (protein tyrosine phosphatase receptor type Z1)
- PWP2 (PWP2 small subunit processome component)
- RAB27B (RAB27B, member RAS oncogene family)
- RHOV (ras homolog family member V)
- RIMBP3C (RIMS binding protein 3C)
- RIMS1 (regulating synaptic membrane exocytosis 1)
- RNF103-CHMP3 (RNF103-CHMP3 readthrough)
- RNF222 (ring finger protein 222)
- SAPCD1 (suppressor APC domain containing 1)
- SCNN1G (sodium channel epithelial 1 subunit gamma)
- SERPINF2 (serpin family F member 2)
- SH3GL2 (SH3 domain containing GRB2 like 2, endophilin A1)
- SHH (sonic hedgehog signaling molecule)
- SIGLEC12 (sialic acid binding Ig like lectin 12)
- SIGLEC14 (sialic acid binding Ig like lectin 14)
- SIGLEC16 (sialic acid binding Ig like lectin 16 (gene/pseudogene))
- SLA2 (Src like adaptor 2)
- SLAMF7 (SLAM family member 7)
- SLC27A6 (solute carrier family 27 member 6)
- SLC34A3 (solute carrier family 34 member 3)
- SLC44A5 (solute carrier family 44 member 5)
- SLC5A1 (solute carrier family 5 member 1)
- SLC6A7 (solute carrier family 6 member 7)
- SLC7A9 (solute carrier family 7 member 9)
- SPDYE18 (speedy/RINGO cell cycle regulator family member E18)
- SPDYE2 (speedy/RINGO cell cycle regulator family member E2)
- SULT1E1 (sulfotransferase family 1E member 1)
- SYT1 (synaptotagmin 1)
- TAS2R20 (taste 2 receptor member 20)
- TAS2R31 (taste 2 receptor member 31)
- TBC1D10C (TBC1 domain family member 10C)
- TBC1D3I (TBC1 domain family member 3I)
- TCP11 (t-complex 11)
- TEX29 (testis expressed 29)
- TM4SF19 (transmembrane 4 L six family member 19)
- TMPRSS13 (transmembrane serine protease 13)
- TRIM74 (tripartite motif containing 74)
- TRPM2 (transient receptor potential cation channel subfamily M member 2)
- TSPAN19 (tetraspanin 19)
- TTC6 (tetratricopeptide repeat domain 6)
- UCN (urocortin)
- UTS2 (urotensin 2)
- VWA5B1 (von Willebrand factor A domain containing 5B1)
- WNT9B (Wnt family member 9B)
- ZNF474 (zinc finger protein 474)
- ZNF729 (zinc finger protein 729)
- ZNF831 (zinc finger protein 831)
- ZSWIM2 (zinc finger SWIM-type containing 2)
